Organism: Homo sapiens
Source: Harmonizome dataset NIBR DRUG-seq U2OS MoA Box Gene Expression Profiles
Set type: drug perturbation
Association: gene-drug perturbation associations by differential expression of gene following drug perturbation
Measurement: gene expression by RNA-seq

Increased expression (4):
SNRPD2, MYL6, MTHFD1, PPDPF

Gene set: AF-89-AD94_10uM
Dose=10uM, 5-Carboxamidotryptamine targeting HTR1F, HTR7 (Novartis, 1809)
Link: https://pubchem.ncbi.nlm.nih.gov/compound/1809
